Organism: Homo sapiens
Source: Enrichr library LINCS L1000 Chem Pert
Set type: genes differentially expressed after treatment with a drug or compound
Resource: https://clue.io/

Up-regulated or higher (105):
- CTTN (cortactin)
- STK38 (serine/threonine kinase 38)
- URI1 (URI1 prefoldin like chaperone)
- ATPAF2 (ATP synthase mitochondrial F1 complex assembly factor 2)
- TNPO2 (transportin 2)
- ALX3 (ALX homeobox 3)
- H4C5 (H4 clustered histone 5)
- DDX28 (DEAD-box helicase 28)
- PTPN21 (protein tyrosine phosphatase non-receptor type 21)
- COL1A1 (collagen type I alpha 1 chain)
- CACNA1D (calcium voltage-gated channel subunit alpha1 D)
- TBC1D1 (TBC1 domain family member 1)
- NPR1 (natriuretic peptide receptor 1)
- AP2S1 (adaptor related protein complex 2 subunit sigma 1)
- ABCF2 (ATP binding cassette subfamily F member 2)
- ZZEF1 (zinc finger ZZ-type and EF-hand domain containing 1)
- GYG2 (glycogenin 2)
- TXNL4B (thioredoxin like 4B)
- BDH2 (3-hydroxybutyrate dehydrogenase 2)
- BHLHE40 (basic helix-loop-helix family member e40)
- ZYX (zyxin)
- ARHGAP25 (Rho GTPase activating protein 25)
- DTNA (dystrobrevin alpha)
- BCL6 (BCL6 transcription repressor)
- FAAH (fatty acid amide hydrolase)
- CFH (complement factor H)
- ZSCAN16 (zinc finger and SCAN domain containing 16)
- ZSCAN12 (zinc finger and SCAN domain containing 12)
- OXSR1 (oxidative stress responsive kinase 1)
- RAB13 (RAB13, member RAS oncogene family)
- EED (embryonic ectoderm development)
- CNTNAP2 (contactin associated protein 2)
- PEA15 (proliferation and apoptosis adaptor protein 15)
- UBE2C (ubiquitin conjugating enzyme E2 C)
- CPNE6 (copine 6)
- CDK17 (cyclin dependent kinase 17)
- TFPI (tissue factor pathway inhibitor)
- HINT1 (histidine triad nucleotide binding protein 1)
- PSMD10 (proteasome 26S subunit, non-ATPase 10)
- C11orf71 (chromosome 11 open reading frame 71)
- PLPBP (pyridoxal phosphate binding protein)
- CA4 (carbonic anhydrase 4)
- LAMA3 (laminin subunit alpha 3)
- PTPA (protein phosphatase 2 phosphatase activator)
- AP1S2 (adaptor related protein complex 1 subunit sigma 2)
- UBQLN2 (ubiquilin 2)
- CCDC6 (coiled-coil domain containing 6)
- DTNB (dystrobrevin beta)
- KIF5C (kinesin family member 5C)
- GSTM1 (glutathione S-transferase mu 1)
- CD8B (CD8 subunit beta)
- PRDM13 (PR/SET domain 13)
- RBPMS (RNA binding protein, mRNA processing factor)
- UTP25 (UTP25 small subunit processome component)
- CDKN2A (cyclin dependent kinase inhibitor 2A)
- KLHL9 (kelch like family member 9)
- GFRA2 (GDNF family receptor alpha 2)
- GLRA2 (glycine receptor alpha 2)
- ADCYAP1 (adenylate cyclase activating polypeptide 1)
- ASPH (aspartate beta-hydroxylase)
- DHX40 (DEAH-box helicase 40)
- HAVCR1 (hepatitis A virus cellular receptor 1)
- HDAC6 (histone deacetylase 6)
- PPP1R7 (protein phosphatase 1 regulatory subunit 7)
- WASHC3 (WASH complex subunit 3)
- MTNAP1 (mitochondrial nucleoid associated protein 1)
- BCL2 (BCL2 apoptosis regulator)
- FAM149B1 (family with sequence similarity 149 member B1)
- IL12A (interleukin 12A)
- LDB3 (LIM domain binding 3)
- ABCA5 (ATP binding cassette subfamily A member 5)
- CASP1 (caspase 1)
- SOS2 (SOS Ras/Rho guanine nucleotide exchange factor 2)
- ARL6IP4 (ARF like GTPase 6 interacting protein 4)
- APOE (apolipoprotein E)
- CCDC30 (coiled-coil domain containing 30)
- GRM2 (glutamate metabotropic receptor 2)
- APOO (apolipoprotein O)
- ALDH3A2 (aldehyde dehydrogenase 3 family member A2)
- PRPF18 (pre-mRNA processing factor 18)
- NPRL3 (NPR3 like, GATOR1 complex subunit)
- JPT2 (Jupiter microtubule associated homolog 2)
- ARHGAP28 (Rho GTPase activating protein 28)
- PTMA (prothymosin alpha)
- ZFYVE9 (zinc finger FYVE-type containing 9)
- CDC40 (cell division cycle 40)
- APOF (apolipoprotein F)
- ATP2B1 (ATPase plasma membrane Ca2+ transporting 1)
- FOXO1 (forkhead box O1)
- HACL2 (2-hydroxyacyl-CoA lyase 2)
- HUS1 (HUS1 checkpoint clamp component)
- ZNF443 (zinc finger protein 443)
- RAD50 (RAD50 double strand break repair protein)
- AMPH (amphiphysin)
- KRT5 (keratin 5)
- BRCA2 (BRCA2 DNA repair associated)
- PAK1 (p21 (RAC1) activated kinase 1)
- DPM2 (dolichyl-phosphate mannosyltransferase subunit 2, regulatory)
- CPOX (coproporphyrinogen oxidase)
- TSKU (tsukushi, small leucine rich proteoglycan)
- PON1 (paraoxonase 1)
- AP1S1 (adaptor related protein complex 1 subunit sigma 1)
- ITCH (itchy E3 ubiquitin protein ligase)
- IMPG1 (interphotoreceptor matrix proteoglycan 1)
- ZNF93 (zinc finger protein 93)

Down-regulated or lower (188):
APIP, IL6, ADO, ADAM20, GABBR2, CLTA, ATXN2L, HESX1, ABHD6, PTK2B, CYP4B1, CLTCL1, GH1, DPYD, CDH6, MNAT1, CHIC2, B3GALT1, GPATCH8, GFPT1, DOCK9, COPB2, DECR2, ACO2, HBB,
COL8A1, ARHGAP33, DUSP22, TMED10, BIRC2, DEFB1, FAM120A, COMMD4, DOCK6, SHB, MELK, BBIP1, CALM1, CD28, CBFA2T2, RETREG2, ABCB6, TCP11L1, HLTF, GTF2H3, EML3, RPP38, CYP2A7P1, NT5DC2, LYRM1,
CHD3, JMJD7, NR3C1, EMC8, HEBP1, CENPC, ACTN2, ARHGEF16, NOC2L, METTL4, RADX, BMAL1, HSD17B12, H2BC8, HFE, ARFGEF1, AGXT, CRYBB1, ELK4, CALCRL, NOTCH1, CDKN2D, CLPX, GNB5, GET1,
TMEM258, COLGALT2, ARHGAP11A, MAPKAPK2, CHRDL1, DBP, DCAF6, ETV6, TP53BP1, CASC3, ID4, CANT1, KLF6, AMOT, GRN, CASQ2, DIDO1, SIKE1, GRAMD1C, CEACAM6, UTP25, CD7, GAPDH, STXBP2, OGT,
SLCO5A1, DOK4, CREBL2, NAV2, EBAG9, DYNC2LI1, GRM1, GZMK, PCDH1, HSPH1, CAMK2B, TRIM2, DICER1, ASRGL1, MYO10, THAP11, CA12, AKT1, ALPK3, CDC25A, CDKL3, KDSR, AKT3, PRB1, CEBPD,
ZNF586, CPSF1, LINC03124, RSU1, SNCA, DPY19L2P2, CDC40, CRKL, SUGCT, RECK, AKAP13, FLAD1, DNASE1L1, MCOLN1, CCHCR1, CAPN1, BICC1, ANXA9, PRDX6, CEP97, NUP133, COX5A, ZNF10, ADCY2, IL22RA1,
GGA1, CALM3, HLF, BUB1, COCH, STIMATE, HDGFL3, C19orf53, AP3D1, CALR, CEP72, ADH5, BNC2, DHRS2, EIF3M, FGFR4, ARHGDIA, DCK, FIS1, RFC2, DRD1, VIPAS39, ARPP19, PMM2, KLHL20,
ACOX1, DSP, XBP1, GORASP2, ANAPC5, AP1M2, ARAP2, SMARCA4, TMEM230, EP300, POLG2, HBS1L, CEP135

Gene list: CPC002 HA1E 24H-digoxigenin-10.0
